Organism: Homo sapiens
Source: Harmonizome dataset CMAP Signatures of Differentially Expressed Genes for Small Molecules
Set type: small molecule perturbation
Association: gene-small molecule associations by differential expression of gene following small molecule perturbation
Measurement: gene expression by microarray

Increased expression (99):
DEFA4, STARD8, PDLIM4, FOSL2, SOHLH2, ALDH1L1, EFCAB11, COQ8B, AOAH, ITGA7, CCDC57, NRP1, AP2B1, TNFAIP6, CLDN16, CEACAM4, GNAO1, CTNND2, AKR1C1, OGFR, MED27, SLC9A7, DMP1, AGAP2, ADGRG1,
APP, TXK, KCNJ14, PCDH7, CYP2A7, CREBZF, AAMDC, BST1, FBXO31, RIPOR2, TAT, PLK4, CYP3A7, H3C7, PDZRN3, ADRA2C, LMO1, CACNA1D, RAPGEF5, DEPP1, ACTN2, KIAA0319L, UBR4, RAB40AL, XIST,
RBFOX1, NPPB, IRF4, MYH14, MUC3B, RHCE, DUX1, RAC3, MNMIP1, CD7, RGS17, EFCAB6, N4BP1, TAS2R1, GALR3, SPTBN1, IVL, GDAP1, MPL, ARHGAP28, NPR1, ETV7, PML, SPATA6, CTNS,
MYCL, AHSP, ST18, OR2H2, SCD, H2BC14, ZBTB18, TBXT, PPBP, GSPT1, COL7A1, FKBP10, CD1A, DGCR5, CTRC, HS3ST1, B9D1, TNFSF4, A4GALT, PCDHGA10, PALM, BMP7, FBXW10B, DPP4

Decreased expression (99):
- A1CF (APOBEC1 complementation factor)
- ADAP2 (ArfGAP with dual PH domains 2)
- APOBEC2 (apolipoprotein B mRNA editing enzyme catalytic subunit 2)
- ARHGAP22 (Rho GTPase activating protein 22)
- ARHGEF1 (Rho guanine nucleotide exchange factor 1)
- ARRB2 (arrestin beta 2)
- ARSB (arylsulfatase B)
- AXIN1 (axin 1)
- BBC3 (BCL2 binding component 3)
- C1R (complement C1r)
- CACNA2D2 (calcium voltage-gated channel auxiliary subunit alpha2delta 2)
- CCNJ (cyclin J)
- CCNO (cyclin O)
- CDK3 (cyclin dependent kinase 3)
- CDON (cell adhesion associated, oncogene regulated)
- CHST8 (carbohydrate sulfotransferase 8)
- COBL (cordon-bleu WH2 repeat protein)
- CYP20A1 (cytochrome P450 family 20 subfamily A member 1)
- CYP2R1 (cytochrome P450 family 2 subfamily R member 1)
- DIO3 (iodothyronine deiodinase 3)
- DNAJA4 (DnaJ heat shock protein family (Hsp40) member A4)
- DSCAM (DS cell adhesion molecule)
- DUSP2 (dual specificity phosphatase 2)
- EEIG1 (estrogen-induced osteoclastogenesis regulator 1)
- ENOX1 (ecto-NOX disulfide-thiol exchanger 1)
- ERN2 (endoplasmic reticulum to nucleus signaling 2)
- EXOC6B (exocyst complex component 6B)
- FBXL7 (F-box and leucine rich repeat protein 7)
- FBXO46 (F-box protein 46)
- FGF1 (fibroblast growth factor 1)
- FSTL3 (follistatin like 3)
- GAL3ST4 (galactose-3-O-sulfotransferase 4)
- GEMIN8 (gem nuclear organelle associated protein 8)
- GNL3LP1 (G protein nucleolar 3 like pseudogene 1)
- GPR3 (G protein-coupled receptor 3)
- GRAMD2B (GRAM domain containing 2B)
- H1-3 (H1.3 linker histone, cluster member)
- H2AC11 (H2A clustered histone 11)
- HIVEP3 (HIVEP zinc finger 3)
- IFIT2 (interferon induced protein with tetratricopeptide repeats 2)
- IQSEC2 (IQ motif and Sec7 domain ArfGEF 2)
- IRAK4 (interleukin 1 receptor associated kinase 4)
- IRF6 (interferon regulatory factor 6)
- ITGB2 (integrin subunit beta 2)
- KCNB1 (potassium voltage-gated channel subfamily B member 1)
- KCNS1 (potassium voltage-gated channel modifier subfamily S member 1)
- LAX1 (lymphocyte transmembrane adaptor 1)
- LINS1 (lines homolog 1)
- MAK (male germ cell associated kinase)
- MAL (mal, T cell differentiation protein (MAL blood group))
- MAP3K2 (mitogen-activated protein kinase kinase kinase 2)
- MBNL3 (muscleblind like splicing regulator 3)
- MEGF8 (multiple EGF like domains 8)
- MMP9 (matrix metallopeptidase 9)
- MOXD1 (monooxygenase DBH like 1)
- MRPL44 (mitochondrial ribosomal protein L44)
- NIPAL2 (NIPA like domain containing 2)
- NKX3-2 (NK3 homeobox 2)
- NR3C2 (nuclear receptor subfamily 3 group C member 2)
- NT5M (5',3'-nucleotidase, mitochondrial)
- OLFML2A (olfactomedin like 2A)
- PLEKHF1 (pleckstrin homology and FYVE domain containing 1)
- PLEKHO2 (pleckstrin homology domain containing O2)
- PODXL2 (podocalyxin like 2)
- PPP2R3B (protein phosphatase 2 regulatory subunit B''beta)
- PTGS2 (prostaglandin-endoperoxide synthase 2)
- RAB3IL1 (RAB3A interacting protein like 1)
- RABL6 (RAB, member RAS oncogene family like 6)
- RNF122 (ring finger protein 122)
- ROBO3 (roundabout guidance receptor 3)
- RPA4 (replication protein A4)
- SAYSD1 (SAYSVFN motif domain containing 1)
- SCAMP5 (secretory carrier membrane protein 5)
- SCGB2A2 (secretoglobin family 2A member 2)
- SERPINB2 (serpin family B member 2)
- SLC17A5 (solute carrier family 17 member 5)
- SLC22A14 (solute carrier family 22 member 14)
- SLC25A23 (solute carrier family 25 member 23)
- SLC3A1 (solute carrier family 3 member 1)
- SLC41A3 (solute carrier family 41 member 3)
- SLC9A2 (solute carrier family 9 member A2)
- SLC9A5 (solute carrier family 9 member A5)
- SLITRK5 (SLIT and NTRK like family member 5)
- SMO (smoothened, frizzled class receptor)
- STAG3L4 (STAG3 cohesin complex component like 4 (pseudogene))
- TAGLN3 (transgelin 3)
- THBS3 (thrombospondin 3)
- TMC7 (transmembrane channel like 7)
- TMEM212 (transmembrane protein 212)
- TNFSF12 (TNF superfamily member 12)
- TRPM4 (transient receptor potential cation channel subfamily M member 4)
- TRPV1 (transient receptor potential cation channel subfamily V member 1)
- USB1 (U6 snRNA biogenesis phosphodiesterase 1)
- WT1-AS (WT1 antisense RNA)
- ZNF506 (zinc finger protein 506)
- ZNF639 (zinc finger protein 639)
- ZNF747 (zinc finger protein 747)
- ZNF76 (zinc finger protein 76)
- ZNF768 (zinc finger protein 768)

Set: riluzole-3666
